Gene list: DD-55-SD64_1uM
Species: Homo sapiens
Database: Harmonizome dataset NIBR DRUG-seq U2OS MoA Box Gene Expression Profiles
Description: Dose=1uM, 4-(8-(3-Nitrophenyl)-1,7-naphthyridin-6-yl)benzoic acid, Phosphodiesterase IV Inhibitors targeting PDE4C (Novartis, 9999276)
Link: https://pubchem.ncbi.nlm.nih.gov/compound/9999276
Set type: drug perturbation
Association: gene-drug perturbation associations by differential expression of gene following drug perturbation
Measurement: gene expression by RNA-seq

Increased expression (60):
TIMM8B APRT LGALS1 NDUFA11 UBA52 CSNK2B FAU RPL18A RPS29 ROMO1 UQCR11 ELOB ATP5IF1 COX6B1 SF3B6 RPL37 POLR2L RPS9 CDC20 RPS13 TIMM17B COX5B TMEM258 NME1 RPL35
C19orf33 UBE2T RPLP2 UQCC2 TMSB10 PFDN5 PTTG1 ATP5F1E LSM7 RPS15 IFI27L2 PSMB1 UQCRQ PHPT1 MRPL41 RPL28 RPA3 HSD17B10 SSR4 RPS27A TSTD1 RPL36 RPS27 RPS18 SNRPD2
PSMB3 MRPS21 RPL30 MRPL13 C12orf57 ATP5PO ANXA2 VTA1 NDUFA3 UXT

Decreased expression (28):
KIF23 IFFO2 FSCN1 PTDSS1 SSH1 ATAD3A HNRNPF LDLR PGM1 PCBP1 PKM RELA WFS1 HM13 ZNHIT6 ESYT1 SF3B3 FLNC COL1A1 SLC2A6 SMARCB1 SCRN1 YWHAE DEGS1 ARL5B
YBX3 LIN28A TMED3
